# RHO

Organism: Homo sapiens
Source: Harmonizome dataset LINCS L1000 CMAP CRISPR Knockout Consensus Signatures
Set type: gene perturbation
Association: gene-gene associations by differential expression of gene A following perturbation of gene B
Measurement: gene expression by L1000 assay

rhodopsin. Retinitis pigmentosa is an inherited progressive disease which is a major cause of blindness in western communities. It can be inherited as an autosomal dominant, autosomal recessive, or X-linked recessive disorder. In the autosomal dominant form,which comprises about 25% of total cases, approximately 30% of families have mutations in the gene encoding the rod photoreceptor-specific protein rhodopsin. This is the transmembrane protein which, when photoexcited, initiates the visual transduction cascade. Defects in this gene are also one of the causes of congenital stationary night blindness. [provided by RefSeq, Jul 2008] (NCBI Entrez Gene Database, 6010)

Increased expression (249):
CA2, XIC, PCNA, SUPV3L1, GREM1, DMTF1, H2BC5, PLIN2, HSPA1A, LSM5, GOLM1, SLC38A1, CTSA, DHRS2, ARNT2, PDE8A, DUSP5, TPBG, EZR, TFF1, MMP3, HEPH, CA12, SLC25A46, H2AC6,
REG1A, CREM, HTATIP2, EGR1, CD40, HSPB8, GALC, PFKFB3, MAP4K4, ZEB2, H2BC12, GATA6, AKAP12, CTBP2, TTC39A, SOCS1, ADM, WFDC1, STX3, SLC38A2, SLC30A1, CITED2, CHAC1, FKBP4, EIF2S3,
SERPINB2, RASIP1, RHOB, EVI2A, CDKN1A, TXNDC9, SULT1C2, BASP1, ADIRF, HMGCS2, H2BC9, IFIT3, FA2H, IRF9, ADCY9, DDX3X, FTH1, GAB2, DDIT3, UPP1, SHC1, SMAD3, HSPA6, CXCL1, CTSL,
SCUBE2, ALDH7A1, PTP4A1, RHOF, H2AC8, COL11A1, TBX3, FAM13B, TOB1, SCGB2A2, GPR137B, TUFT1, ETS1, SDC4, STC1, PLEKHM1, ATP6V1C1, NUDT9, CYTIP, KCTD5, LITAF, SMPDL3A, MAP1LC3B, MYRF, MAP7,
RAB9A, QSOX1, IFIT1, GADD45A, CCNG2, TNIP1, TRIB3, RRAGC, PMAIP1, POF1B, IFI27, IL1R2, FGFR2, MGLL, MRPL18, LOXL2, TFF3, DNAJA3, SLCO4A1, CHN1, ASS1, DUSP1, RGS13, COL15A1, HSPA5,
SEMA6A, H1-2, CASP2, STC2, SQSTM1, GLA, MPO, MPDZ, BICC1, SPAG9, PDE2A, OGA, GULP1, IL6, CTNNAL1, FNDC3A, HSPH1, IL7R, SLC7A5, RTN2, RAB8A, SGK1, ZG16, SS18, GNG11,
PHIP, CEP170, PCDH17, PPP4R3A, SLC39A8, ASNS, TPD52L1, HK2, MFSD1, HSPA9, TMEM127, WSB1, SLC16A6, INPP4B, ABCC1, CLC, PFKP, PTEN, WIPF1, HMOX1, MS4A1, ATG2A, PLOD2, PDK4, ACKR3,
GOLGA8A, PAX5, WLS, SAMSN1, MAPK8IP3, NAT1, WASHC4, SLC7A8, VNN1, PFDN4, TIGAR, GNS, DUOX2, CD22, PHACTR2, SNAPC1, PPFIA1, ENPP2, RAPGEF5, MCL1, CCL4, FOSL2, HACD3, APOLD1, GPRC5A,
KANK1, SLC3A1, PILRB, FOSB, NDNF, TMEM131, TOX3, PLCXD1, RABEP2, GAREM1, BCAR3, G0S2, NR4A2, AFF1, CCDC68, RIN2, C21orf91, PLA2G4A, UBE2B, KDM6A, CCP110, SERPINE2, CXCL5, NOTCH2, GCNT3,
SNX13, TARP, FGF2, NT5C2, VEGFC, XBP1, BTG1, MID1IP1, ELANE, SLC31A2, HOXB6, ANKRD12, MMD, SCARB2, FOXF1, CCNA2, CLCA4, PIP4K2C, TENT5A, CFD, RIT1, CHORDC1, SLC35D1, STK10

Decreased expression (249):
GNAS, RPS4Y1, NRN1, C3, SELENOP, MMP7, MGP, EIF1AY, GABRP, CP, LTF, FGG, SNCA, KDM5D, FOXG1, NPY, SOX11, MYBPC1, SLPI, RGCC, MUC16, MAGED1, SERPINA1, ID1, MSLN,
TNNC1, FABP7, KRT5, CHI3L1, PADI2, DLK1, FMO2, A2M, TIMP3, SCGB1A1, S100A2, ALB, IGFBP2, MLF1, LAPTM4B, CD14, C1RL, YBX3, VSIG4, POLE2, TUBA1A, SRPX, BAD, BIRC5, EMX2,
ACP6, PUF60, ADD3, EFEMP1, PRMT1, KRT19, TNFSF10, ID3, GGH, THYN1, HAMP, ARHGEF6, KRT7, HLA-DQA1, SIRT3, S100A8, MOXD1, SERPINA3, LAMC1, AKR7A2, CD59, ARID4A, MEOX2, SPARC, PRKCA,
SERPINF1, RXYLT1, BCHE, COPS7A, PSMB8, LDLRAD4, MRPL12, H1-10, ST14, NDRG2, FCGRT, EPAS1, MYH10, UBE2S, GIMAP6, AKR1C2, ASPN, ABHD2, SELENOW, PIN1, SIVA1, ADH1B, MIA, RARRES1, PALMD,
PWP1, DEPP1, PRUNE2, E2F2, SLC47A1, RIPK4, ATP2B4, DLGAP5, PDLIM3, APOD, ST6GAL1, AHCY, MPZL2, USP9Y, BIN1, MS4A4A, ACTA2, COCH, FOLR1, PTN, RASSF1, ACSL5, FAM3C, ADORA2B, ITIH2,
CSRP3, CD320, SLCO2B1, TMEM160, CPB2, SLC6A14, LTA4H, DMAC2L, HMGB3, EYA2, ODAM, PLEKHB1, APOA1, TNNI2, NT5DC2, ATP2A2, PITX3, AQP4, PLK1, SKIC8, AKAP7, RPIA, ATP6V0E2, AKR1A1, MAP2K6,
TM6SF1, AK4, LGR5, GYPC, DDX3Y, DOK5, HOPX, CYP27A1, SFTPD, DCXR, KRT6A, RAB25, BBOX1, EHBP1, HP, HPF1, ANP32A, MFAP5, ASRGL1, ADGRG2, HPGD, LAPTM5, APOB, CHI3L2, CDC20,
USP13, TPM3, CPVL, APOH, SCRG1, RTN1, CYB561, GAS1, POLR2L, UAP1, APOA2, GPX1, EIF3E, SCNN1A, FGB, LGALS9, SFTPB, MSX1, FLI1, MB, AFP, TMEM231, DPYD, PTGIS, KLHL41,
TIPRL, TACSTD2, NCKAP1L, RRAS, H1-0, MME, RAMP1, FNTA, SMPX, PXMP2, DDHD2, HLA-B, NPRL2, PMEPA1, CTDSPL, CRYL1, SNX17, LGMN, SH3BGR, DHRS7, MYL2, VTCN1, FAM216A, KLHDC3, C1R,
GSTA4, APPL1, TPX2, SYNE3, APOC2, CX3CR1, SUB1, LCP1, ACTG2, SQLE, PMP2, KRT14, MYO5C, PNMA2, OXTR, PRR7, COX6A2, KCNN2, CA3, NDUFA9, RAB22A, MRPL23, CLEC7A, IL27RA

Link: https://ncbi.nlm.nih.gov/gene/6010
